Set: Genes Up-Regulated In Pons Of 18 Week Old WT Mice Vs Atxn 1 154Q/2Q Mice Both Treated With Vehicle GSE114674
Species: Homo sapiens
Database: Enrichr library HDSigDB Human 2021
Study: GSE114674
Set type: gene signatures collected for Huntington's disease research
Resource: https://www.hdinhd.org/

Genes (30):
ADARB2 CARTPT CDC42EP4 CDH22 CDYL2 CIT CNTNAP5 DCHS2 DOK3 DOK6 FAT3 GPAM HIPK2 IGSF21 KCNC1 KIF21B KIF5A MTSS2 NECTIN1 NKAIN1 NOTCH3 NPTX2 NT5C1A OPRM1 PRAG1
SHC3 SLC6A6 SYN3 TBC1D16 ZFHX2
